Gene set: BRD-A48570745_-666_A375_6.0_h_10.0_um
Species: Homo sapiens
Database: Harmonizome dataset LINCS L1000 CMAP Signatures of Differentially Expressed Genes for Small Molecules
Set type: small molecule perturbation
Association: gene-small molecule associations by differential expression of gene following small molecule perturbation
Measurement: gene expression by L1000 assay

Increased expression (57):
- 1060P11.3
- ALCAM (activated leukocyte cell adhesion molecule)
- ARHGEF2 (Rho/Rac guanine nucleotide exchange factor 2)
- ASNS (asparagine synthetase (glutamine-hydrolyzing))
- ATF3 (activating transcription factor 3)
- ATF4 (activating transcription factor 4)
- BGN (biglycan)
- BMP6 (bone morphogenetic protein 6)
- BTG2 (BTG anti-proliferation factor 2)
- C1orf116 (chromosome 1 open reading frame 116)
- CADM1 (cell adhesion molecule 1)
- CCDC86 (coiled-coil domain containing 86)
- CCN1 (cellular communication network factor 1)
- CCN2 (cellular communication network factor 2)
- CDKN1A (cyclin dependent kinase inhibitor 1A)
- CHAC1 (ChaC glutathione specific gamma-glutamylcyclotransferase 1)
- CHIC2 (cysteine rich hydrophobic domain 2)
- COMP (cartilage oligomeric matrix protein)
- DCN (decorin)
- DDIT3 (DNA damage inducible transcript 3)
- DDIT4 (DNA damage inducible transcript 4)
- DDX21 (DExD-box helicase 21)
- EGR1 (early growth response 1)
- FOXG1 (forkhead box G1)
- FST (follistatin)
- GADD45B (growth arrest and DNA damage inducible beta)
- HERPUD1 (homocysteine inducible ER protein with ubiquitin like domain 1)
- HMOX1 (heme oxygenase 1)
- HOPX (HOP homeobox)
- ID1 (inhibitor of DNA binding 1)
- MAGEA3 (MAGE family member A3)
- MAP7 (microtubule associated protein 7)
- MB (myoglobin)
- MEF2C (myocyte enhancer factor 2C)
- MFAP2 (microfibril associated protein 2)
- MS4A1 (membrane spanning 4-domains A1)
- MYC (MYC proto-oncogene, bHLH transcription factor)
- NOTCH2NLA (notch 2 N-terminal like A)
- PCK2 (phosphoenolpyruvate carboxykinase 2, mitochondrial)
- PDGFRA (platelet derived growth factor receptor alpha)
- PMAIP1 (phorbol-12-myristate-13-acetate-induced protein 1)
- POLD4 (DNA polymerase delta 4, accessory subunit)
- PSAT1 (phosphoserine aminotransferase 1)
- PTGS2 (prostaglandin-endoperoxide synthase 2)
- SAT1 (spermidine/spermine N1-acetyltransferase 1)
- SEL1L3 (SEL1L family member 3)
- SLC38A1 (solute carrier family 38 member 1)
- SLC7A11 (solute carrier family 7 member 11)
- STC2 (stanniocalcin 2)
- THBD (thrombomodulin)
- THBS1 (thrombospondin 1)
- TRIB3 (tribbles pseudokinase 3)
- TTN (titin)
- VEGFA (vascular endothelial growth factor A)
- VTCN1 (V-set domain containing T cell activation inhibitor 1)
- WIF1 (Wnt inhibitory factor 1)
- XBP1 (X-box binding protein 1)

Decreased expression (36):
- TCN1 (transcobalamin 1)
- RNF130 (ring finger protein 130)
- GPI (glucose-6-phosphate isomerase)
- YWHAB (tyrosine 3-monooxygenase/tryptophan 5-monooxygenase activation protein beta)
- CAPNS1 (calpain small subunit 1)
- WNT5A (Wnt family member 5A)
- BACE2 (beta-secretase 2)
- TUBA1A (tubulin alpha 1a)
- WASHC4 (WASH complex subunit 4)
- S100A10 (S100 calcium binding protein A10)
- PLEKHA5 (pleckstrin homology domain containing A5)
- OLFM4 (olfactomedin 4)
- IRS2 (insulin receptor substrate 2)
- CALM1 (calmodulin 1)
- AKR1B10 (aldo-keto reductase family 1 member B10)
- PRDX2 (peroxiredoxin 2)
- LY6E (lymphocyte antigen 6 family member E)
- UBE3C (ubiquitin protein ligase E3C)
- COX6B1 (cytochrome c oxidase subunit 6B1)
- NME4 (NME/NM23 nucleoside diphosphate kinase 4)
- PPIG (peptidylprolyl isomerase G)
- GPX3 (glutathione peroxidase 3)
- TGM2 (transglutaminase 2)
- GNAS (GNAS complex locus)
- ANXA3 (annexin A3)
- TNFSF10 (TNF superfamily member 10)
- ZW10 (zw10 kinetochore protein)
- S100A2 (S100 calcium binding protein A2)
- OLFM1 (olfactomedin 1)
- DERA (deoxyribose-phosphate aldolase)
- CAV2 (caveolin 2)
- RPS6KA1 (ribosomal protein S6 kinase A1)
- PDZK1IP1 (PDZK1 interacting protein 1)
- TGFA (transforming growth factor alpha)
- AP2M1 (adaptor related protein complex 2 subunit mu 1)
- CCNF (cyclin F)
